# BRD-K95323025

Organism: Homo sapiens
Source: Harmonizome dataset LINCS L1000 CMAP Chemical Perturbation Consensus Signatures
Set type: small molecule perturbation
Association: gene-small molecule associations by differential expression of gene following small molecule perturbation
Measurement: gene expression by L1000 assay

Increased expression (218):
SLC38A1, ARG2, DDX4, MN1, RAI2, WWOX, TSBP1, BRDT, COL16A1, MXRA7, NLRP3, RBM38, LINC00588, WASL, PDZRN4, CA10, GALR1, LGR4, CBLB, CYLC2, SMURF1, KLK3, EIF2AK3, SHCBP1L, SLC25A31,
MYT1, LRP2BP, TTBK2, MAD1L1, BPGM, ASB6, SETX, ISL1, CCN5, TMPRSS2, PTK2B, PPP2R3B, NKX3-1, SOX30, DAZL, XK, DCX, GABARAPL1, ARHGAP6, TNFSF9, UBQLN3, GAN, FOXI1, SORBS1, STIM1,
PHKA2, EPHA3, NPTX2, MKRN1, PHGDH, JAG1, CNN1, SERPINE2, KLHL26, VPS16, UPK3A, GTF3C1, LPAR2, RHBDD3, SPATA6, SLC14A1, SLC16A7, LAT2, TRAPPC8, SORL1, ZDHHC3, SRPK2, RBCK1, TPST1, FAM110B,
SAR1A, HERC4, OLFML1, NSUN7, DPYSL4, LGALS3, PLEKHF1, XYLT1, TEX14, ALAS2, PIK3R1, TRIB2, GMPR, PIWIL1, KRAS, RAP2B, FXR2, ANKRD7, CRNKL1, TULP2, RNF216, MAGI2, VPREB1, KLK2, COL4A4,
NKAPD1, ZFP37, EPB42, KAZN, ZDHHC8BP, EPHA7, ZNF468, KANSL1L, C1GALT1, NDRG1, PDS5B, CEP72, ADNP2, FOXA1, SHOX2, RHCG, IFNW1, DKFZP586I1420, ACTL7B, ZBTB43, ZNF606, DES, TMEM35A, TOP2B, SNIP1,
TSSK1B, YPEL1, CAMKK2, CLCA2, DGKB, NR4A2, GAREM1, DACT1, UBOX5, ZNF410, NPVF, ODC1, NLGN4X, FOLR3, TRIM58, TBK1, MARCHF8, GID4, HBD, FECH, FGF12, PPFIBP1, KIAA0930, CCDC81, MAN2A2,
EOGT, ALG6, AHSP, ERBB4, HOMER1, OLFM4, EPYC, TRPC4, IL1RN, ATG2B, SYT17, PCYT1B, LDHAL6B, S100A6, ECSIT, ZNF473, KLHL24, RNF19B, BLK, CALHM2, GPR17, SETMAR, OR2B2, ZNF556, DDX43,
FRAT1, CLOCK, POLG2, INTS15, PJA1, SLC4A1, PPP1CC, NAA50, STAG2, PRKAB2, PLA2G15, AKR1C2, CALCA, APOA2, IFNA5, MFAP5, PKNOX2, ZNF813, NFASC, CDS1, PAQR3, PIKFYVE, ADARB1, PTPN4, EDNRA,
PRF1, SLC25A4, SPATA7, RGS16, MTHFD2, DCAF11, TFIP11, CCNB1IP1, IL1RAPL1, TFAM, WIPI2, RNF187, PSME4, ADAMTS5, PHF7, PTGFR, TKTL1, IFNA1

Decreased expression (261):
FEZ2, JPT2, MRPS18B, RPS23, DYNC1I2, GPR52, PTMA, RPL32, SPG21, ITFG1, FLVCR2, UBE2J1, CACNA1F, ALPL, HILPDA, CD1A, P2RX4, SYT2, IHH, TAF6L, TRPM6, KCNA4, PSMD8, RPL27A, ZKSCAN3,
PSMD7, GDF5, CYB561, ORC3, KLF3, ACE, NPY6RP, NIPAL2, RALB, ELP3, FGF5, CD80, ERAP2, ATF6, EEF1B2, CD59, SAMD4B, HOXA4, UBAP2L, SIT1, EIF3J, SLC6A7, DIDO1, CTNNA3, SLC66A1,
DIPK2B, GTF2H1, CASR, NFX1, PSMB6, MSRA, HDAC11, CORO1C, LIMS1, GJC1, FMO4, RPS18, SLC13A3, PSMD1, PRB1, OR12D2, KRT76, THRAP3, STARD8, IL17RC, RPS10, SCAND2P, FPR3, OR1F2P, STRA6,
SFTPC, PDCD5, C1QBP, PDAP1, ATG7, CHRNA3, FASN, ATP5MC3, RASGRF1, ACKR2, GTF3C2, ADRB3, PSMB8, MELTF, EYA3, NETO2, CCNP, CCNC, BPHL, NUTF2, ACOT13, CDC50A, TAPT1, MTARC2, ZIM2,
ENOSF1, OBSCN, TUBA8, LENEP, VIPR1, KCNS1, SLC25A40, SLC29A1, NEUROD6, LMX1B, PPA2, MRPL19, ARHGEF15, CPM, MMP26, DNASE1L3, XRCC5, FRMD1, AAMP, LETM1, PEX2, OR2C1, OR52A1, GLIPR1, ZNF207,
CCL22, TUB, CNTLN, PPCS, PARP16, RPL19, NHEJ1, GIGYF2, RAB11FIP3, TGM2, PFKFB4, CDK2, TRNAU1AP, UTP25, SSX7, GFRA4, SEC14L1, SDHB, VGLL1, CCT5, HAAO, RTL8C, ASH1L, PSMD14, TDP1,
F2RL2, KRCC1, RORC, ALCAM, UBXN4, PLAU, HAO2, MRPL17, PKLR, PCDHGB5, SFTPB, PGGT1B, ST8SIA4, FTO, FRMD8, FRYL, NPR3, PTK7, ACADM, ZFPL1, TOMM22, DNAJC7, DARS2, TRADD, PTPN12,
PTCH2, ADCY6, TPRKB, PAQR6, SLC26A2, CDK3, SH3GLB1, ENSA, PCDHB1, TUBA4B, B3GNT4, GJB4, ATG5, AVPR1B, PDCD1LG2, TMPO, ITGA10, DHX38, SIVA1, TOM1L2, LILRB1, RBMS1, TMPRSS5, CAVIN2, EFCAB14,
GGT5, TFG, TBCE, ADAT1, FKBP5, PTPRB, CDKL2, ALDH18A1, PRODH, PTPRO, NDUFAF3, PSMC4, YIF1B, PRKRA, NDUFB6, APOL5, SYNPO, DUSP1, TXN, PTP4A1, VAPB, BCKDK, SLC14A2, ABHD6, TYRP1,
GDPD2, MCTP1, HDAC2, RPL10, MYO7A, RPS26, CLDN15, GNS, RTL8A, HOXB7, TCERG1, COPS5, SLC25A24, MPHOSPH6, RAI14, PLCB2, HIPK2, ARPC3, MTERF4, MOCS3, BMP8A, RAB40C, ABI2, PRB4, SFTPA2,
PSORS1C2, SRP72, CAPRIN1, RPE, QDPR, KCNF1, OPRK1, CHN1, TRIM14, CENPX, VPS52
